# BRD-A62336480_-666_HEPG2_6.0_h_10.0_um

Organism: Homo sapiens
Source: Harmonizome dataset LINCS L1000 CMAP Signatures of Differentially Expressed Genes for Small Molecules
Set type: small molecule perturbation
Association: gene-small molecule associations by differential expression of gene following small molecule perturbation
Measurement: gene expression by L1000 assay

Increased expression (64):
- 1060P11.3
- AARS1 (alanyl-tRNA synthetase 1)
- ALDH1A3 (aldehyde dehydrogenase 1 family member A3)
- ARHGEF2 (Rho/Rac guanine nucleotide exchange factor 2)
- ASNS (asparagine synthetase (glutamine-hydrolyzing))
- ATF3 (activating transcription factor 3)
- CARS1 (cysteinyl-tRNA synthetase 1)
- CD55 (CD55 molecule (Cromer blood group))
- CHIC2 (cysteine rich hydrophobic domain 2)
- COL1A1 (collagen type I alpha 1 chain)
- DDIT3 (DNA damage inducible transcript 3)
- DDIT4 (DNA damage inducible transcript 4)
- DUSP6 (dual specificity phosphatase 6)
- EGR1 (early growth response 1)
- EGR3 (early growth response 3)
- EIF5A (eukaryotic translation initiation factor 5A)
- ETV5 (ETS variant transcription factor 5)
- EVI2A (ecotropic viral integration site 2A)
- FADS1 (fatty acid desaturase 1)
- FOSB (FosB proto-oncogene, AP-1 transcription factor subunit)
- FOSL1 (FOS like 1, AP-1 transcription factor subunit)
- GABRP (gamma-aminobutyric acid type A receptor subunit pi)
- GARS1 (glycyl-tRNA synthetase 1)
- GFPT1 (glutamine--fructose-6-phosphate transaminase 1)
- H1-0 (H1.0 linker histone)
- HERPUD1 (homocysteine inducible ER protein with ubiquitin like domain 1)
- HMGCS1 (3-hydroxy-3-methylglutaryl-CoA synthase 1)
- HSPA13 (heat shock protein family A (Hsp70) member 13)
- IER3 (immediate early response 3)
- IFRD1 (interferon related developmental regulator 1)
- INHBA (inhibin subunit beta A)
- JUND (JunD proto-oncogene, AP-1 transcription factor subunit)
- KLF2 (KLF transcription factor 2)
- LCN2 (lipocalin 2)
- LIF (LIF interleukin 6 family cytokine)
- MAFF (MAF bZIP transcription factor F)
- MAP1B (microtubule associated protein 1B)
- MTHFD2 (methylenetetrahydrofolate dehydrogenase (NADP+ dependent) 2, methenyltetrahydrofolate cyclohydrolase)
- MYC (MYC proto-oncogene, bHLH transcription factor)
- MYO10 (myosin X)
- NFIL3 (nuclear factor, interleukin 3 regulated)
- NIBAN1 (niban apoptosis regulator 1)
- NUPR1 (nuclear protein 1, transcriptional regulator)
- PHLDA1 (pleckstrin homology like domain family A member 1)
- PSAT1 (phosphoserine aminotransferase 1)
- PSMD2 (proteasome 26S subunit ubiquitin receptor, non-ATPase 2)
- PTN (pleiotrophin)
- SARS1 (seryl-tRNA synthetase 1)
- SERPINB2 (serpin family B member 2)
- SERPINE1 (serpin family E member 1)
- SLC7A1 (solute carrier family 7 member 1)
- SLC7A11 (solute carrier family 7 member 11)
- SOX9 (SRY-box transcription factor 9)
- SQSTM1 (sequestosome 1)
- TARS1 (threonyl-tRNA synthetase 1)
- TFAP2A (transcription factor AP-2 alpha)
- TIMP1 (TIMP metallopeptidase inhibitor 1)
- TRD (T cell receptor delta locus)
- TRIB3 (tribbles pseudokinase 3)
- UFM1 (ubiquitin fold modifier 1)
- WARS1 (tryptophanyl-tRNA synthetase 1)
- XPOT (exportin for tRNA)
- YARS1 (tyrosyl-tRNA synthetase 1)
- ZFP36 (ZFP36 zinc finger CCCH-type)

Decreased expression (29):
PBX3, FLRT3, PDZK1, MYCBP, MAGEA6, TGFBR2, IMPA2, MET, TPM1, DMD, PLEKHJ1, PTGER4, TFDP1, ENPP2, PODXL, KIF20A, PUDP, COL3A1, ADIRF, CKB, RPS6KA1, PGK1, MAGEA3, ANK3, B3GNT1,
SLC4A4, ALDH3A2, PXMP2, CCNF
